Set: LJP007 HCC515 24H-NVP-BGT226-0.12
Species: Homo sapiens
Database: Enrichr library LINCS L1000 Chem Pert
Set type: genes differentially expressed after treatment with a drug or compound
Resource: https://clue.io/

Up-regulated or higher (140):
- ADAM28 (ADAM metallopeptidase domain 28)
- AKR1C3 (aldo-keto reductase family 1 member C3)
- AMDHD2 (amidohydrolase domain containing 2)
- ANKRD28 (ankyrin repeat domain 28)
- ARID4B (AT-rich interaction domain 4B)
- ARMCX6 (armadillo repeat containing X-linked 6)
- ASS1 (argininosuccinate synthase 1)
- ATF4 (activating transcription factor 4)
- BHLHE41 (basic helix-loop-helix family member e41)
- BRD8 (bromodomain containing 8)
- CA12 (carbonic anhydrase 12)
- CAMK2N1 (calcium/calmodulin dependent protein kinase II inhibitor 1)
- CAMLG (calcium modulating ligand)
- CAPN3 (calpain 3)
- CCN3 (cellular communication network factor 3)
- CCNB1IP1 (cyclin B1 interacting protein 1)
- CCNG2 (cyclin G2)
- CDC25B (cell division cycle 25B)
- CDC42EP3 (CDC42 effector protein 3)
- CDH6 (cadherin 6)
- CDKN1B (cyclin dependent kinase inhibitor 1B)
- CDKN1C (cyclin dependent kinase inhibitor 1C)
- CIRBP (cold inducible RNA binding protein)
- CLEC2B (C-type lectin domain family 2 member B)
- COL2A1 (collagen type II alpha 1 chain)
- CP (ceruloplasmin)
- CPD (carboxypeptidase D)
- CREBL2 (cAMP responsive element binding protein like 2)
- CRIP1 (cysteine rich protein 1)
- CRIP2 (cysteine rich protein 2)
- CTDSP2 (CTD small phosphatase 2)
- CTSA (cathepsin A)
- CTSD (cathepsin D)
- CYB5R1 (cytochrome b5 reductase 1)
- CYP1B1 (cytochrome P450 family 1 subfamily B member 1)
- DCTN2 (dynactin subunit 2)
- DDIT3 (DNA damage inducible transcript 3)
- DNAJB2 (DnaJ heat shock protein family (Hsp40) member B2)
- DNAJC12 (DnaJ heat shock protein family (Hsp40) member C12)
- DUSP3 (dual specificity phosphatase 3)
- EIF4B (eukaryotic translation initiation factor 4B)
- EMX2 (empty spiracles homeobox 2)
- EPCAM (epithelial cell adhesion molecule)
- FN1 (fibronectin 1)
- FOXO3 (forkhead box O3)
- FOXO4 (forkhead box O4)
- GAB2 (GRB2 associated binding protein 2)
- GADD45A (growth arrest and DNA damage inducible alpha)
- GCC2 (GRIP and coiled-coil domain containing 2)
- GLOD4 (glyoxalase domain containing 4)
- GNS (glucosamine (N-acetyl)-6-sulfatase)
- GPX4 (glutathione peroxidase 4)
- GRN (granulin precursor)
- GUSB (glucuronidase beta)
- HBP1 (HMG-box transcription factor 1)
- HDAC9 (histone deacetylase 9)
- HMG20B (high mobility group 20B)
- HNMT (histamine N-methyltransferase)
- HSD17B11 (hydroxysteroid 17-beta dehydrogenase 11)
- HSPBAP1 (HSPB1 associated protein 1)
- HTATIP2 (HIV-1 Tat interactive protein 2)
- IGF1R (insulin like growth factor 1 receptor)
- IGFBP2 (insulin like growth factor binding protein 2)
- ILK (integrin linked kinase)
- INSM1 (INSM transcriptional repressor 1)
- IRS2 (insulin receptor substrate 2)
- ITGBL1 (integrin subunit beta like 1)
- KCNJ15 (potassium inwardly rectifying channel subfamily J member 15)
- KDM3A (lysine demethylase 3A)
- KLHL24 (kelch like family member 24)
- KYNU (kynureninase)
- LAMA3 (laminin subunit alpha 3)
- LETMD1 (LETM1 domain containing 1)
- LY75 (lymphocyte antigen 75)
- MGAT4B (alpha-1,3-mannosyl-glycoprotein 4-beta-N-acetylglucosaminyltransferase B)
- MSLN (mesothelin)
- MTA1 (metastasis associated 1)
- MUC5B (mucin 5B, oligomeric mucus/gel-forming)
- MXI1 (MAX interactor 1, dimerization protein)
- NDRG1 (N-myc downstream regulated 1)
- NEAT1 (nuclear paraspeckle assembly transcript 1)
- NEU1 (neuraminidase 1)
- NNMT (nicotinamide N-methyltransferase)
- NPC1 (NPC intracellular cholesterol transporter 1)
- NPC2 (NPC intracellular cholesterol transporter 2)
- NR3C1 (nuclear receptor subfamily 3 group C member 1)
- NUPR1 (nuclear protein 1, transcriptional regulator)
- OPTN (optineurin)
- OSER1 (oxidative stress responsive serine rich 1)
- PAN2 (poly(A) specific ribonuclease subunit PAN2)
- PERP (p53 apoptosis effector related to PMP22)
- PGGHG (protein-glucosylgalactosylhydroxylysine glucosidase)
- PHF20 (PHD finger protein 20)
- PIGB (phosphatidylinositol glycan anchor biosynthesis class B)
- PIK3IP1 (phosphoinositide-3-kinase interacting protein 1)
- PLXNB1 (plexin B1)
- PLXNC1 (plexin C1)
- POLR2L (RNA polymerase II, I and III subunit L)
- PPL (periplakin)
- PRAF2 (PRA1 domain family member 2)
- PTGS1 (prostaglandin-endoperoxide synthase 1)
- QPCT (glutaminyl-peptide cyclotransferase)
- RAB29 (RAB29, member RAS oncogene family)
- RAB4A (RAB4A, member RAS oncogene family)
- RBKS (ribokinase)
- RBM47 (RNA binding motif protein 47)
- RETREG2 (reticulophagy regulator family member 2)
- RIOK3 (RIO kinase 3)
- RPL36 (ribosomal protein L36)
- RRAGC (Ras related GTP binding C)
- RRAGD (Ras related GTP binding D)
- SAT1 (spermidine/spermine N1-acetyltransferase 1)
- SCGB2A1 (secretoglobin family 2A member 1)
- SCNN1A (sodium channel epithelial 1 subunit alpha)
- SHC1 (SHC adaptor protein 1)
- SLC16A6 (solute carrier family 16 member 6)
- SLC7A11 (solute carrier family 7 member 11)
- SLPI (secretory leukocyte peptidase inhibitor)
- SNHG32 (small nucleolar RNA host gene 32)
- SPRED2 (sprouty related EVH1 domain containing 2)
- SQOR (sulfide quinone oxidoreductase)
- SQSTM1 (sequestosome 1)
- STX1A (syntaxin 1A)
- SULT1A1 (sulfotransferase family 1A member 1)
- SULT1C2 (sulfotransferase family 1C member 2)
- SWAP70 (switching B cell complex subunit SWAP70)
- SYNE2 (spectrin repeat containing nuclear envelope protein 2)
- SYNE3 (spectrin repeat containing nuclear envelope family member 3)
- TMPRSS3 (transmembrane serine protease 3)
- TPP1 (tripeptidyl peptidase 1)
- TSC22D3 (TSC22 domain family member 3)
- TSPAN4 (tetraspanin 4)
- TXNIP (thioredoxin interacting protein)
- UAP1L1 (UDP-N-acetylglucosamine pyrophosphorylase 1 like 1)
- UBE2B (ubiquitin conjugating enzyme E2 B)
- UBE2E3 (ubiquitin conjugating enzyme E2 E3)
- VAT1 (vesicle amine transport 1)
- WASHC4 (WASH complex subunit 4)
- WDTC1 (WD and tetratricopeptide repeats 1)
- ZNF91 (zinc finger protein 91)

Down-regulated or lower (112):
- PTGIS (prostaglandin I2 synthase)
- B4GALT6 (beta-1,4-galactosyltransferase 6)
- PKIA (cAMP-dependent protein kinase inhibitor alpha)
- PCLAF (PCNA clamp associated factor)
- ARHGDIB (Rho GDP dissociation inhibitor beta)
- TFDP1 (transcription factor Dp-1)
- ALDH5A1 (aldehyde dehydrogenase 5 family member A1)
- PTPRZ1 (protein tyrosine phosphatase receptor type Z1)
- IGHM (immunoglobulin heavy constant mu)
- TUBB2A (tubulin beta 2A class IIa)
- DDIT4 (DNA damage inducible transcript 4)
- SLC5A6 (solute carrier family 5 member 6)
- ALOX15B (arachidonate 15-lipoxygenase type B)
- MCM3 (minichromosome maintenance complex component 3)
- WWTR1 (WW domain containing transcription regulator 1)
- ITM2A (integral membrane protein 2A)
- SPARC (secreted protein acidic and cysteine rich)
- FERMT1 (FERM domain containing kindlin 1)
- MCM6 (minichromosome maintenance complex component 6)
- DSCC1 (DNA replication and sister chromatid cohesion 1)
- NRIP1 (nuclear receptor interacting protein 1)
- PDGFRA (platelet derived growth factor receptor alpha)
- CA2 (carbonic anhydrase 2)
- DTL (denticleless E3 ubiquitin protein ligase adapter)
- ATP1B1 (ATPase Na+/K+ transporting subunit beta 1)
- FABP5 (fatty acid binding protein 5)
- NME4 (NME/NM23 nucleoside diphosphate kinase 4)
- TUBG1 (tubulin gamma 1)
- CDH2 (cadherin 2)
- GOLT1B (golgi transport 1B)
- RFC3 (replication factor C subunit 3)
- GLI2 (GLI family zinc finger 2)
- CDC45 (cell division cycle 45)
- MRPL19 (mitochondrial ribosomal protein L19)
- GINS2 (GINS complex subunit 2)
- CNN3 (calponin 3)
- SFRP1 (secreted frizzled related protein 1)
- CHIC2 (cysteine rich hydrophobic domain 2)
- NR4A2 (nuclear receptor subfamily 4 group A member 2)
- MLLT11 (MLLT11 transcription factor 7 cofactor)
- TSPAN13 (tetraspanin 13)
- ANOS1 (anosmin 1)
- C1QBP (complement C1q binding protein)
- NEFH (neurofilament heavy chain)
- ALDH1A2 (aldehyde dehydrogenase 1 family member A2)
- CREM (cAMP responsive element modulator)
- NOLC1 (nucleolar and coiled-body phosphoprotein 1)
- PSD3 (pleckstrin and Sec7 domain containing 3)
- ITGA4 (integrin subunit alpha 4)
- FASTKD3 (FASTK mitochondrial RNA regulator 3)
- MCM10 (minichromosome maintenance 10 replication initiation factor)
- KRT15 (keratin 15)
- HOPX (HOP homeobox)
- TK1 (thymidine kinase 1)
- LOXL2 (lysyl oxidase like 2)
- FAM30A (family with sequence similarity 30 member A)
- GPD1L (glycerol-3-phosphate dehydrogenase 1 like)
- RGS4 (regulator of G protein signaling 4)
- PDE4B (phosphodiesterase 4B)
- HNRNPAB (heterogeneous nuclear ribonucleoprotein A/B)
- LRRC59 (leucine rich repeat containing 59)
- SERPINA3 (serpin family A member 3)
- STC1 (stanniocalcin 1)
- PNP (purine nucleoside phosphorylase)
- PAICS (phosphoribosylaminoimidazole carboxylase and phosphoribosylaminoimidazolesuccinocarboxamide synthase)
- GPI (glucose-6-phosphate isomerase)
- NR1H2 (nuclear receptor subfamily 1 group H member 2)
- SRM (spermidine synthase)
- HPRT1 (hypoxanthine phosphoribosyltransferase 1)
- NES (nestin)
- MALL (mal, T cell differentiation protein like)
- GINS1 (GINS complex subunit 1)
- KIAA0485
- CCL2 (C-C motif chemokine ligand 2)
- TCF4 (transcription factor 4)
- PCCB (propionyl-CoA carboxylase subunit beta)
- G3BP1 (G3BP stress granule assembly factor 1)
- NME1 (NME/NM23 nucleoside diphosphate kinase 1)
- GAD1 (glutamate decarboxylase 1)
- IGL (immunoglobulin lambda locus)
- TF (transferrin)
- IDH3A (isocitrate dehydrogenase (NAD(+)) 3 catalytic subunit alpha)
- RBPMS (RNA binding protein, mRNA processing factor)
- PPIC (peptidylprolyl isomerase C)
- PRMT1 (protein arginine methyltransferase 1)
- POLE2 (DNA polymerase epsilon 2, accessory subunit)
- CDC42 (cell division cycle 42)
- SERPINB13 (serpin family B member 13)
- SPRR3 (small proline rich protein 3)
- ME2 (malic enzyme 2)
- EIF5A (eukaryotic translation initiation factor 5A)
- TUBB (tubulin beta class I)
- BLNK (B cell linker)
- DLC1 (DLC1 Rho GTPase activating protein)
- PRDX2 (peroxiredoxin 2)
- CRIM1 (cysteine rich transmembrane BMP regulator 1)
- LGALS3BP (galectin 3 binding protein)
- MGP (matrix Gla protein)
- TFRC (transferrin receptor)
- LY6D (lymphocyte antigen 6 family member D)
- SUB1 (SUB1 regulator of transcription)
- FEN1 (flap structure-specific endonuclease 1)
- IDH2 (isocitrate dehydrogenase (NADP(+)) 2)
- PLAT (plasminogen activator, tissue type)
- KRT13 (keratin 13)
- IGFBP7 (insulin like growth factor binding protein 7)
- FXYD5 (FXYD domain containing ion transport regulator 5)
- LMO2 (LIM domain only 2)
- DMD (dystrophin)
- RGS2 (regulator of G protein signaling 2)
- ALDH1A3 (aldehyde dehydrogenase 1 family member A3)
- PCNA (proliferating cell nuclear antigen)
